# Pimozide_NCI-H23

Organism: Homo sapiens
Source: Harmonizome dataset Tahoe Therapeutics Tahoe 100M Perturbation Atlas
Set type: drug perturbation
Association: gene-drug perturbation associations by differential expression of gene following drug perturbation
Measurement: gene expression by RNA-seq

Pimozide perturbation in NCI-H23 cell line (Tahoe Therapeutics)

Increased expression (100):
- AKAP12 (A-kinase anchoring protein 12)
- GRAMD1B (GRAM domain containing 1B)
- KPNA4 (karyopherin subunit alpha 4)
- OSMR (oncostatin M receptor)
- EGR1 (early growth response 1)
- RAD51B (RAD51 paralog B)
- TXNRD1 (thioredoxin reductase 1)
- DOCK5 (dedicator of cytokinesis 5)
- SMURF2 (SMAD specific E3 ubiquitin protein ligase 2)
- YBX3 (Y-box binding protein 3)
- ATP11A (ATPase phospholipid transporting 11A)
- THSD4 (thrombospondin type 1 domain containing 4)
- TRIO (trio Rho guanine nucleotide exchange factor)
- IMMP2L (inner mitochondrial membrane peptidase subunit 2)
- ERRFI1 (ERBB receptor feedback inhibitor 1)
- SEMA3C (semaphorin 3C)
- MCL1 (MCL1 apoptosis regulator, BCL2 family member)
- HERC4 (HECT and RLD domain containing E3 ubiquitin protein ligase 4)
- PTPN12 (protein tyrosine phosphatase non-receptor type 12)
- PHLDA1 (pleckstrin homology like domain family A member 1)
- CDK17 (cyclin dependent kinase 17)
- PDE10A (phosphodiesterase 10A)
- SLC38A2 (solute carrier family 38 member 2)
- RICTOR (RPTOR independent companion of MTOR complex 2)
- ITPR2 (inositol 1,4,5-trisphosphate receptor type 2)
- SRGAP1 (SLIT-ROBO Rho GTPase activating protein 1)
- HIVEP2 (HIVEP zinc finger 2)
- KLF7 (KLF transcription factor 7)
- PDE4D (phosphodiesterase 4D)
- PHLDB2 (pleckstrin homology like domain family B member 2)
- CCNL1 (cyclin L1)
- EEF2 (eukaryotic translation elongation factor 2)
- WNK1 (WNK lysine deficient protein kinase 1)
- NABP1 (nucleic acid binding protein 1)
- ELL2 (elongation factor for RNA polymerase II 2)
- ACTN1 (actinin alpha 1)
- TM4SF1 (transmembrane 4 L six family member 1)
- TANC2 (tetratricopeptide repeat, ankyrin repeat and coiled-coil containing 2)
- EXT1 (exostosin glycosyltransferase 1)
- ITGA2 (integrin subunit alpha 2)
- EEF1G (eukaryotic translation elongation factor 1 gamma)
- MARCHF4 (membrane associated ring-CH-type finger 4)
- ACTR3 (actin related protein 3)
- PRKCE (protein kinase C epsilon)
- IGF1R (insulin like growth factor 1 receptor)
- TRIP12 (thyroid hormone receptor interactor 12)
- SLC4A7 (solute carrier family 4 member 7)
- PRPF8 (pre-mRNA processing factor 8)
- ANKRD17 (ankyrin repeat domain 17)
- EML4 (EMAP like 4)
- EIF4G3 (eukaryotic translation initiation factor 4 gamma 3)
- EXOC4 (exocyst complex component 4)
- PGK1 (phosphoglycerate kinase 1)
- PHF14 (PHD finger protein 14)
- SMAD3 (SMAD family member 3)
- SFPQ (splicing factor proline and glutamine rich)
- LATS2 (large tumor suppressor kinase 2)
- SPRED2 (sprouty related EVH1 domain containing 2)
- IGF2BP3 (insulin like growth factor 2 mRNA binding protein 3)
- EXOC6B (exocyst complex component 6B)
- STAT1 (signal transducer and activator of transcription 1)
- CMSS1 (cms1 ribosomal small subunit homolog)
- BRD2 (bromodomain containing 2)
- CAPZA1 (capping actin protein of muscle Z-line subunit alpha 1)
- STC1 (stanniocalcin 1)
- MTHFD1L (methylenetetrahydrofolate dehydrogenase (NADP+ dependent) 1 like)
- ITGB1 (integrin subunit beta 1)
- NHS (NHS actin remodeling regulator)
- RAB7A (RAB7A, member RAS oncogene family)
- RTN4 (reticulon 4)
- POTEF (POTE ankyrin domain family member F)
- CLTC (clathrin heavy chain)
- YAP1 (Yes1 associated transcriptional regulator)
- FLNA (filamin A)
- AKT3 (AKT serine/threonine kinase 3)
- ZFAND3 (zinc finger AN1-type containing 3)
- CALD1 (caldesmon 1)
- EIF4G2 (eukaryotic translation initiation factor 4 gamma 2)
- NF1 (neurofibromin 1)
- CCDC91 (coiled-coil domain containing 91)
- UBR4 (ubiquitin protein ligase E3 component n-recognin 4)
- ERC1 (ELKS/RAB6-interacting/CAST family member 1)
- SHC1 (SHC adaptor protein 1)
- TFPI (tissue factor pathway inhibitor)
- KMT2D (lysine methyltransferase 2D)
- FAF1 (Fas associated factor 1)
- RBM33 (RNA binding motif protein 33)
- PITPNC1 (phosphatidylinositol transfer protein cytoplasmic 1)
- ATXN1 (ataxin 1)
- SLC2A3 (solute carrier family 2 member 3)
- NUP98 (nucleoporin 98 and 96 precursor)
- HUWE1 (HECT, UBA and WWE domain containing E3 ubiquitin protein ligase 1)
- ARID1A (AT-rich interaction domain 1A)
- VCL (vinculin)
- TMEM41B (transmembrane protein 41B)
- UBE2D3 (ubiquitin conjugating enzyme E2 D3)
- EEF1A1 (eukaryotic translation elongation factor 1 alpha 1)
- WWTR1 (WW domain containing transcription regulator 1)
- BABAM2 (BRISC and BRCA1 A complex member 2)
- ZNF207 (zinc finger protein 207)

Decreased expression (100):
- HSPA5 (heat shock protein family A (Hsp70) member 5)
- PTMA (prothymosin alpha)
- HSP90B1 (heat shock protein 90 beta family member 1)
- TMSB10 (thymosin beta 10)
- GAPDH (glyceraldehyde-3-phosphate dehydrogenase)
- VIM (vimentin)
- RPS8 (ribosomal protein S8)
- HSP90AB1 (heat shock protein 90 alpha family class B member 1)
- RPL23 (ribosomal protein L23)
- TPT1 (tumor protein, translationally-controlled 1)
- RPLP1 (ribosomal protein lateral stalk subunit P1)
- RPS19 (ribosomal protein S19)
- RPL35A (ribosomal protein L35a)
- NPM1 (nucleophosmin 1)
- RPS29 (ribosomal protein S29)
- RPS3 (ribosomal protein S3)
- RPL12 (ribosomal protein L12)
- CANX (calnexin)
- RPL37A (ribosomal protein L37a)
- CALM2 (calmodulin 2)
- RPL34 (ribosomal protein L34)
- GNAS (GNAS complex locus)
- EIF1 (eukaryotic translation initiation factor 1)
- RPS21 (ribosomal protein S21)
- RPS27 (ribosomal protein S27)
- RPL19 (ribosomal protein L19)
- RPS25 (ribosomal protein S25)
- RPL37 (ribosomal protein L37)
- YBX1 (Y-box binding protein 1)
- RPL26 (ribosomal protein L26)
- RPS15 (ribosomal protein S15)
- MYL12B (myosin light chain 12B)
- OGA (O-GlcNAcase)
- RPS27A (ribosomal protein S27a)
- RPS6 (ribosomal protein S6)
- RPL36 (ribosomal protein L36)
- TOP2A (DNA topoisomerase II alpha)
- RPL32 (ribosomal protein L32)
- RPS14 (ribosomal protein S14)
- RPS12 (ribosomal protein S12)
- PDIA4 (protein disulfide isomerase family A member 4)
- RPS24 (ribosomal protein S24)
- FTL (ferritin light chain)
- CALR (calreticulin)
- MT2A (metallothionein 2A)
- RPL31 (ribosomal protein L31)
- RPL8 (ribosomal protein L8)
- S100A10 (S100 calcium binding protein A10)
- YWHAB (tyrosine 3-monooxygenase/tryptophan 5-monooxygenase activation protein beta)
- NAP1L1 (nucleosome assembly protein 1 like 1)
- ARL6IP1 (ARL6 interacting reticulophagy regulator 1)
- RPS10 (ribosomal protein S10)
- GFPT1 (glutamine--fructose-6-phosphate transaminase 1)
- HSP90AA1 (heat shock protein 90 alpha family class A member 1)
- RPL5 (ribosomal protein L5)
- RPLP2 (ribosomal protein lateral stalk subunit P2)
- CCT4 (chaperonin containing TCP1 subunit 4)
- RPL17-C18orf32 (RPL17-C18orf32 readthrough)
- RSL1D1 (ribosomal L1 domain containing 1)
- RPS20 (ribosomal protein S20)
- RPL9 (ribosomal protein L9)
- GARS1 (glycyl-tRNA synthetase 1)
- RPL35 (ribosomal protein L35)
- DNAJA1 (DnaJ heat shock protein family (Hsp40) member A1)
- AHNAK (AHNAK nucleoprotein)
- KTN1 (kinectin 1)
- SRP72 (signal recognition particle 72)
- PDIA6 (protein disulfide isomerase family A member 6)
- RPL11 (ribosomal protein L11)
- RPL7A (ribosomal protein L7a)
- RPL38 (ribosomal protein L38)
- MYL12A (myosin light chain 12A)
- TAX1BP1 (Tax1 binding protein 1)
- ASH1L (ASH1 like histone lysine methyltransferase)
- GNAI3 (G protein subunit alpha i3)
- RPS17 (ribosomal protein S17)
- GOLGA4 (golgin A4)
- ENO1 (enolase 1)
- HNRNPH1 (heterogeneous nuclear ribonucleoprotein H1)
- RPS16 (ribosomal protein S16)
- KDM3A (lysine demethylase 3A)
- RSF1 (remodeling and spacing factor 1)
- EIF3A (eukaryotic translation initiation factor 3 subunit A)
- RPS13 (ribosomal protein S13)
- DEK (DEK proto-oncogene)
- HSPD1 (heat shock protein family D (Hsp60) member 1)
- TPI1 (triosephosphate isomerase 1)
- RPLP0 (ribosomal protein lateral stalk subunit P0)
- UBB (ubiquitin B)
- SF3B2 (splicing factor 3b subunit 2)
- RPS26 (ribosomal protein S26)
- PSMA7 (proteasome 20S subunit alpha 7)
- RPL18 (ribosomal protein L18)
- RLF (RLF zinc finger)
- PPFIA1 (PPFI scaffold protein A1)
- RPL36A (ribosomal protein L36a)
- CALM1 (calmodulin 1)
- RPS4X (ribosomal protein S4 X-linked)
- ATP5F1E (ATP synthase F1 subunit epsilon)
- PRRC2C (proline rich coiled-coil 2C)
